# BRD-K86027709_-666_MCF7_6.0_h_10.0_um

Organism: Homo sapiens
Source: Harmonizome dataset LINCS L1000 CMAP Signatures of Differentially Expressed Genes for Small Molecules
Set type: small molecule perturbation
Association: gene-small molecule associations by differential expression of gene following small molecule perturbation
Measurement: gene expression by L1000 assay

Increased expression (91):
1060P11.3, ABCC3, ABCC4, ABHD6, ADGRA2, ADGRE5, AKAP12, ARG2, ARHGEF2, ARID5B, BLNK, CAMK2N1, CD52, CDKN1A, CRABP2, CXCR4, DBI, DDIT4, DEPP1, DNAJC12, ECM1, EDNRA, ENPEP, EPHA4, ETS2,
FABP4, FHL1, G0S2, GDF15, GGH, GLRX, GUCY1A1, GUCY1B1, HILPDA, HMOX1, IER3, IFI27, IFIT1, IFITM1, IFITM3, IGFBP5, JAK1, KLF2, KMO, KYNU, LGALS3BP, LST1, LTB, LXN, MAPT,
MCAM, MINDY1, MLLT11, MMD, MME, MSN, NEFH, NPTX2, NR2F1, NR2F2, NTRK2, OLFM1, PFKM, PGF, PLA2G2A, PLIN2, PRKCB, PRR15L, PTN, RAB29, RHOC, RNASE1, ROBO1, RTN2, SCG5,
SERPINA3, SLC11A2, SLC25A14, SLC2A5, SLC67A1, SPON1, STC2, STEAP1, TFPI, TMEM176A, TRIM2, UBE2L6, UCP2, VAV3, VCAM1, WASF1

Decreased expression (36):
DDX3Y FABP5 MAP2K3 PER2 SLPI IGKV3-20 JAG1 RALGDS MAGEA6 IGKV1-5 IGKC FST POSTN PDGFA CBLB KRT16 KCNN4 TLR4 PODXL TAGLN IGKV4-1 IGLV2-23 IGHD ELF5 TLCD3A
IGL MAGEA3 IGLL3P ALCAM ELANE IGLJ3 IGHM HBEGF IRS2 MFAP5 CNPY3
